Organism: Homo sapiens
Source: Harmonizome dataset LINCS L1000 CMAP Signatures of Differentially Expressed Genes for Small Molecules
Set type: small molecule perturbation
Association: gene-small molecule associations by differential expression of gene following small molecule perturbation
Measurement: gene expression by L1000 assay

Increased expression (99):
1060P11.3 AAMDC ADAM10 ADIRF AMOTL2 ANGPTL2 ANKRD36B AREG ARG1 ARID5B ASPN ASS1 AZGP1 CAMLG CCN2 CCND1 CCNG2 CD14 CEACAM6 CEP68 CRABP1 CRIM1 CRYAB DEPTOR DKK1
DLK1 DSP EFEMP1 EGR3 EIF3F F13A1 FGF9 GAB2 GLG1 GRN H2AC25 H2AC6 HBP1 HLA-DQA1 HLA-E HPGD IDO1 IGBP1 IGF1R IRS2 ITGAV ITGBL1 KLF6 KLHL24 KRT1
KRT14 KRT18 KRT23 LXN MAFF MAGED1 MAN2A1 MARCKS MFAP5 MFGE8 MN1 MNT MXRA7 MYB N4BP2L1 NCOR2 NPDC1 NPTX2 P4HTM PDGFC PECAM1 PEG3 PLAAT3 PODXL PPP2R5C
SELENOP SERPINB1 SERPINB2 SERPINE1 SFN SLC25A6 SLC35E2B SOX4 SOX9 SPRR1A SPRR1B STAB1 SULF1 SYNE3 TCF4 TCF7L2 TM4SF1 TMPRSS3 TSPAN6 TXNIP VCAN WDR13 ZFP36L2 ZNF277

Decreased expression (94):
- TFRC (transferrin receptor)
- ACAT2 (acetyl-CoA acetyltransferase 2)
- KCNJ16 (potassium inwardly rectifying channel subfamily J member 16)
- SRGN (serglycin)
- PIR (pirin)
- DHCR24 (24-dehydrocholesterol reductase)
- MARS1 (methionyl-tRNA synthetase 1)
- MCM3 (minichromosome maintenance complex component 3)
- ADRB2 (adrenoceptor beta 2)
- AKR1B10 (aldo-keto reductase family 1 member B10)
- SLC16A3 (solute carrier family 16 member 3)
- DCXR (dicarbonyl and L-xylulose reductase)
- MTHFD2 (methylenetetrahydrofolate dehydrogenase (NADP+ dependent) 2, methenyltetrahydrofolate cyclohydrolase)
- FOLR1 (folate receptor alpha)
- GALNT12 (polypeptide N-acetylgalactosaminyltransferase 12)
- VEGFA (vascular endothelial growth factor A)
- LIG1 (DNA ligase 1)
- FASN (fatty acid synthase)
- MLLT11 (MLLT11 transcription factor 7 cofactor)
- FAS (Fas cell surface death receptor)
- RAD51AP1 (RAD51 associated protein 1)
- CDC25A (cell division cycle 25A)
- PSPH (phosphoserine phosphatase)
- GINS2 (GINS complex subunit 2)
- ASF1B (anti-silencing function 1B histone chaperone)
- GALE (UDP-galactose-4-epimerase)
- CYP1B1 (cytochrome P450 family 1 subfamily B member 1)
- NME1 (NME/NM23 nucleoside diphosphate kinase 1)
- TK1 (thymidine kinase 1)
- SEL1L3 (SEL1L family member 3)
- SPP1 (secreted phosphoprotein 1)
- HK2 (hexokinase 2)
- DONSON (DNA replication fork stabilization factor DONSON)
- H2AZ2 (H2A.Z variant histone 2)
- PHGDH (phosphoglycerate dehydrogenase)
- NEFL (neurofilament light chain)
- TIMELESS (timeless circadian regulator)
- EMG1 (EMG1 N1-specific pseudouridine methyltransferase)
- RFC2 (replication factor C subunit 2)
- CTPS1 (CTP synthase 1)
- ATF5 (activating transcription factor 5)
- FABP5 (fatty acid binding protein 5)
- GDF15 (growth differentiation factor 15)
- MCM5 (minichromosome maintenance complex component 5)
- IFRD2 (interferon related developmental regulator 2)
- CCNE2 (cyclin E2)
- BUD23 (BUD23 rRNA methyltransferase and ribosome maturation factor)
- FANCI (FA complementation group I)
- DTL (denticleless E3 ubiquitin protein ligase adapter)
- CDC45 (cell division cycle 45)
- FEN1 (flap structure-specific endonuclease 1)
- CENPU (centromere protein U)
- CXCL8 (C-X-C motif chemokine ligand 8)
- POLE2 (DNA polymerase epsilon 2, accessory subunit)
- EIF4EBP1 (eukaryotic translation initiation factor 4E binding protein 1)
- TUBG1 (tubulin gamma 1)
- RFC4 (replication factor C subunit 4)
- MYBL2 (MYB proto-oncogene like 2)
- CDC6 (cell division cycle 6)
- MCM2 (minichromosome maintenance complex component 2)
- GINS3 (GINS complex subunit 3)
- CDK2 (cyclin dependent kinase 2)
- ALDH1A1 (aldehyde dehydrogenase 1 family member A1)
- MCM10 (minichromosome maintenance 10 replication initiation factor)
- BMP7 (bone morphogenetic protein 7)
- SNAP25 (synaptosome associated protein 25)
- RANBP1 (RAN binding protein 1)
- TMEM97 (transmembrane protein 97)
- ASNS (asparagine synthetase (glutamine-hydrolyzing))
- BNIP3 (BCL2 interacting protein 3)
- SHCBP1 (SHC binding and spindle associated 1)
- DDIT4 (DNA damage inducible transcript 4)
- ALDH3A1 (aldehyde dehydrogenase 3 family member A1)
- RAD51 (RAD51 recombinase)
- MELK (maternal embryonic leucine zipper kinase)
- NIBAN1 (niban apoptosis regulator 1)
- DHFR (dihydrofolate reductase)
- LDHB (lactate dehydrogenase B)
- ZWINT (ZW10 interacting kinetochore protein)
- STRA13
- YARS1 (tyrosyl-tRNA synthetase 1)
- PLOD2 (procollagen-lysine,2-oxoglutarate 5-dioxygenase 2)
- SHMT2 (serine hydroxymethyltransferase 2)
- SNRNP25 (small nuclear ribonucleoprotein U11/U12 subunit 25)
- GINS1 (GINS complex subunit 1)
- SLC25A13 (solute carrier family 25 member 13)
- RRM2 (ribonucleotide reductase regulatory subunit M2)
- PGAM1 (phosphoglycerate mutase 1)
- PSAT1 (phosphoserine aminotransferase 1)
- RNASEH2A (ribonuclease H2 subunit A)
- SCD (stearoyl-CoA desaturase)
- MSMO1 (methylsterol monooxygenase 1)
- IKBKE (inhibitor of nuclear factor kappa B kinase subunit epsilon)
- FADS1 (fatty acid desaturase 1)

Gene list: BRD-K40175214_torin-1_HS578T_24_h_0.04_um
